# Cytarabine_NCI-H2122

Organism: Homo sapiens
Source: Harmonizome dataset Tahoe Therapeutics Tahoe 100M Perturbation Atlas
Set type: drug perturbation
Association: gene-drug perturbation associations by differential expression of gene following drug perturbation
Measurement: gene expression by RNA-seq

Cytarabine perturbation in NCI-H2122 cell line (Tahoe Therapeutics)

Increased expression (100):
NDRG1, ELL2, NFAT5, ZNF292, HSP90B1, ERO1A, RNF145, P4HA1, ATP2B1, HELZ, VCL, OXR1, PRRC2C, TOP1, GSK3B, RTN4, EREG, AKAP12, GPHN, SMG1, RAD51B, FAM13A, GPC6, LAMA4, TAF1D,
PDE10A, HOOK2, RFX7, MNAT1, SCAF11, HIVEP2, ADM, DDX17, TPD52, ATRN, SEC23A, DENND5B, MBNL2, AAK1, ERRFI1, TM9SF3, LSAMP, LRP1B, PPP2R5E, ABI1, UBR5, PPP6R3, CHD1L, AGO3, PRKCA,
MMAB, RAB3GAP1, KCNMA1, COG5, PHLDB2, PIAS1, ATP13A3, PHIP, BTAF1, NLGN1, NGLY1, SYNGAP1, FNBP1L, EEF1A1, DOCK4, PSME4, MAGI2, MLLT3, KDELR2, PCNX1, WDR43, CORO1C, RBM25, FAT1, MARK3,
TBL1XR1, BCLAF1, SSBP2, ZZZ3, DTNA, SLC35F5, CREBBP, CAMK1D, CSNK1A1, SERPINA3, PHF21A, APOB, SPAG9, SYNCRIP, AKT3, FAM168A, NCKAP1, GMDS, HMGA2, IMMP2L, DCBLD2, SERINC1, ADAM9, DYNC1H1, BTBD9

Decreased expression (100):
FTL, GRB10, TMSB10, ATP2C2, LAMB3, CEMIP, PITPNC1, SEMA3C, MYO1E, KRT17, TPT1, SAMD4A, CEACAM5, ZSWIM6, SVIL, ANXA2, HSP90AA1, SRPK2, PKM, PDE4D, AHNAK, IGFBP3, BACE2, LMO7, FTH1,
MAP4K4, ACTG1, IFIT3, RPS19, FNDC3B, ZC3HAV1, MXD1, DLG1, TAX1BP1, ATOSA, B4GALT5, MUC16, BAIAP2L1, SMURF1, VIM, BRIP1, PABPC1, ASPH, FBXO11, FLNB, MAST4, SYNE2, PTMA, SLC38A1, PTPN12,
LPP, SPTBN1, AGAP1, IQGAP1, RPL35A, NCOR2, RBM39, ABCG1, RAB1A, F3, KTN1, MAML2, RPL19, CEACAM6, CMIP, DICER1, TRIO, WASF2, MT2A, SHB, ABHD17C, RBM47, RPLP1, DSPP, MGAT5,
PAIP2, LOC112694756, INTS6, NUP98, NFE2L2, GBE1, BZW1, HLA-B, CDH13, S100A10, TM4SF1, AFDN, SLC5A3, KPNB1, RPL9, AFAP1, RPL11, MDM2, RPL12, UBC, EXOC6B, RAB11FIP1, OGA, ZBTB20, RBM15
